Gene list: Mifepristone-300 mg/kg in Corn Oil-Rat-Liver-3d
Species: Rattus norvegicus
Database: Enrichr library DrugMatrix
Set type: genes differentially expressed in rat or human cells and tissues after a compound
Resource: https://ntp.niehs.nih.gov/drugmatrix/

Up-regulated or higher (283):
Psmd3, Nedd8, Vps51, Bola1, Ptgis, Slc7a12, Dpp4, Psmd4, Arpin, Npy1r, Rbbp7, Ppm1f, Ube2f, Psma1, Odc1, Tbce, Zwint, RGD1564906, Akr7a3, Pnpla2, Pebp1, Mif, Tst, Vdac3, Ndufaf8,
Aox1, Hspe1, Pold4, Adi1, Ibsp, Mgst1, Acadl, Perp, Spc24, Comt, Spcs3, Dnajc15, Haao, Ncl-ps1, Abcc2, Psmb9, Comtd1, Ccdc47, Dhrs1, Psmd6, Ugt2b15, Leng9, Arf4, Slc7a7, Naxe,
Hmga2, Asic3, Cidea, Prps1, Copb2, Psmb4, Cox14, Psmd11, Creg1, Ephx1, Nme2, Stmn1, Bcap31, Anapc2, Gstp1, Tacr1, Reep6, Apoa1, Ugdh, Cxcl9, Usp14, Uso1, Gsr, Thnsl2, Hikeshi,
Psme4, Ghdc, Nqo1, Trnt1, Ptpn7, Lsr, Tmem126a, Psmc4, Sec11a, C1qbp, Cyp2f4, Ccng1, Nol3, Rheb, Psma6, Usp3, Psmd2, Eci3, Uox, Rexo2, Rps11, Prpsap2, Adam10, CES5, Hmox1,
Atp5mc2, Lamp1, Sult1b1, Akr1d1, Arl1, Arrdc1, Hmgn3, Gss, Hadh, Katnbl1, Nsa2, Lsm10, Churc1, Mmp14, Rps20, Pbld1, Akr1a1, Ppp2r1b, Me1, Pgrmc1, Psmd5, Bsg, Hprt1, Wdr45, Slc22a18,
Arhgap8, Vom2r40, Clu, Cyp3a23-3a1, UGT1A6, Mst1, Fkbp1a, Eef1g, Slc22a1, Isyna1, Eif2s2, Akr1c14, Gclm, Gsta2, Eif2s1, S100b, Msmo1, Oas1k, Tmem134, Kcna2, Lactb2, Arg1, Gstm1, Gsta3, Taldo1, Tmem205,
Dnajc3, Cyp3a18, Tpsb2, Vdac2, Use1, Cox19, Gna15, Fabp2, Ap2m1, Cldn3, Afg3l2, Cyb5a, Sumf2, Atp5po, Ttc1, Rai14, Psmd9, Cdh1, Hspb8, Nsmce1, Plin3, Rack1, Psme2, Eif3g, Ninj1,
Pfdn1, Gdi2, Atp6v1c1, Sod2, Pitrm1, Pnp, Smad5, Eef2, Gadd45a, Mgmt, Esd, Rpl10a, Psmc5, Epcam, Gfm1, Atp5pb, P4hb, Vps29, LOC302085, Copa, Sult2a1, Atp5mc1, Psma4, Psmd13, Acaa1b,
Cc2d1b, Slc39a4, Cyp2c6, Spon2, Serpini2, Gda, Rab5if, Psmc2, Rbis, Psma2, Pelo, Pabir1, Rab11a, Orm1, Tln2, Rex1bd, Mrps5, Usp5, Cavin3, Ran, Psma5, Slc48a1, Cmc1, Pgap6, Psmc1,
Dph3, Sod1, Ppa1, Alas1, Psme1, Abcb6, Shmt2, Psmb2, Ctsd, Cstb, Psmb7, Tfrc, Selenbp1, Pgam1, Rps19, Ebpl, Atp6ap2, Prdx2, Hrg, Slc3a2, Ywhag, Ctsl, Ube2l6, Ptgr1, Txn1,
Tprg1l, Timm17a, Rps6, Mrpl18, Manba, Ube2b, Serf2, Tmed2, Nudt7, Cfi, Cox17, Mcpt1, Hspa8, Mrpl17, Serpina10, C8b, Mrfap1, Psmb3, Trappc6a, Cltc, Eef1b2, Fth1, Rpsa, Rps15, Gpx2,
Prdx1, Ak3, Ndufa5, Nit1, Npm1, Grin2c, Rrp7a

Down-regulated or lower (317):
Aadac, Aadat, Abat, Abca8a, Abi1, Acadm, Acads, Acly, Acp2, Acsl1, Acss2, Acy1, Adh1c, Adhfe1, Adipor2, Adtrp, Ahcy, Alad, Aldh3a2, Aldh6a1, Amacr, Amfr, Anapc11, Ang, Ankrd13c,
Apcs, Apoa2, Apoa5, Apoc1, Apoe, As3mt, Asgr1, Tat, Atp5f1a, Atp5mc3, Atp5mf, Atp6v0b, Avpr1a, Azgp1, Baat, Bckdhb, C13h1orf115, C1qa, C1qb, C1qc, C2, C4bpb, C9, Ca3, Carhsp1,
Ccl6, Cd302, Cd74, Cdc50a, Cdo1, Cela1, Cept1, Ces1e, Chchd3, Chpt1, Cideb, Cisd1, Clpx, Cmbl, Col18a1, Coq9, Cox7b, Cpb2, Cpn1, Crot, Crym, Csad, Ctdsp1, Cth, Cuta,
Cxcl12, Cxxc5, Cycs, Cyp17a1, Cyp1a2, Cyp2a2, Cyp2c11, Cyp2c22, Cyp2e1, Cyp4f6, Cyp51, Cyp7a1, Dcxr, Decr1, Depp1, Dexi, Dgat2, Dio1, Dnase1l3, Ebp, Echdc1, Egfr, Ehhadh, Ei24, Eif5,
Emc3, Erlin1, Etfb, F10, Fabp1, Fabp7, Fads2, Fahd2a, Fbp1, Fbxo9, Fcgrt, Fcna, Fetub, Fgb, Fmo1, Fmo5, Ftcd, Furin, G6pc1, Gamt, Gbe1, Gc, Gchfr, Gck, Gckr,
Gjb1, Glod5, Glul, Glyatl2, Gnmt, Gnpnat1, Gprc5c, Grhpr, Gstt3, H1f0, Hacd2, Hacl1, Hao2, Hnrnpm, Hp, Hsd17b10, Hsd17b6, HSD3B, Htra1, Icam1, Igfbp3, Isca2, Itih3, Itih4, Ivd,
Kdelr2, Klkb1, Kynu, Lamtor2, Lamtor4, Lcat, Ldha, Ldhal1, Lipc, Lman1, LOC100910973, LOC685548, Lrp1, Ltap1, Lypla1, Macrod1, Macroh2a1, Map2k5, Mbl1, Mcee, Mgat4b, Micos10, Mogs, Mpc1, Mpnd,
Mpst, Mrpl15, Msrb1, Mtarc1, Mtarc2, Mxd4, Ndufa3, Ndufb10, Ndufb5, Ndufs7, Ndufv2, Nfe2l2, Nfib, Nit2, Nlgn2, Nop10, Npc2, Nr0b2, Nrep, Nsdhl, Nt5e, Nudt16, Nudt4, Nupr1, Oaf,
Otc, Pacc1, Pah, Pck1, Pdcd2, Pdia3, Pdia4, Pdia5, Pecr, Pemt, Pgrmc2, Phb2, Pigr, Pkdcc, Plekhb1, Plg, Plpp3, Pmvk, Pnrc1, Pon2, Pop5, Popdc2, Ppdpf, Ppp1r3c, Prdx4,
Prelid1, Proc, Prodh1, Prodh2, Prph, Psmg1, Pttg1ip, Pxmp2, Rarres2, Rbp1, Rcl1, Rdh7, Retsat, RGD1565889, Rida, Rnase4, Rpl10, Rpl12, Rpl23, Rpl32, Rpl35a, Rpl39, Rpl6, Rps17, Rps8,
RT1-Da, Sdc2, Sdhb, Sdhd, Selenop, Selenow, Serp1, Serpina11, Serpina3c, Serpina3m, Serpina3n, Serpind1, Serping1, Sigmar1, Slc10a1, Slc16a1, Slc19a2, Slc22a7, Slc25a25, Slc25a30, Slc27a2, Slc38a3, Slc66a2, Slc6a13, Slco2b1,
Smim14, Sparc, Spp2, Srd5a1, Stac3, Stard10, Stt3b, Sult1a1, SULT1C1, Sult1e1, Swi5, Tars1, Tgoln2, Timm10, Tm4sf4, Tmed7, Tmed9, Tmem150a, Tmem176a, Tmem256, Tmem97, Tram1, Trir, Tsc22d1, Tsku,
Tspan12, Tubb4b, Tyrobp, Ubl3, Ugp2, Upb1, Uqcrh, Uxt, Vegfa, Vkorc1, Vtn, Wbp1l, Wfdc2, Ypel3, Zfand6, Zfp36l1, Zfp638
